Gene list: CRCGN016_MCF10A.WT.HP_24H:J07
Species: Homo sapiens
Database: Harmonizome dataset Carcinogenome Chemical Perturbation Carcinogenicity Signatures
Description: isopropyl-n-(3-chloro?phenyl)carbamate 98.8 um perturbation at 24 h in MCF10A.WT.HP (Carcinogenome)
Set type: small molecule perturbation
Association: gene-small molecule perturbation associations by differential expression of gene following small molecule perturbation
Measurement: gene expression by L1000 assay

Increased expression (12):
KIF5C, AGR2, KBTBD2, COMP, AHSG, CCR5, ASPSCR1, PUS1, MSRA, HPR, ARL6IP4, RSBN1

Decreased expression (32):
- LDHD (lactate dehydrogenase D)
- DHRS7 (dehydrogenase/reductase 7)
- PRPF4 (pre-mRNA splicing tri-snRNP complex factor PRPF4)
- LAMB1 (laminin subunit beta 1)
- VTI1B (vesicle transport through interaction with t-SNAREs 1B)
- ARID4B (AT-rich interaction domain 4B)
- ANXA2 (annexin A2)
- GHITM (growth hormone inducible transmembrane protein)
- ISOC1 (isochorismatase domain containing 1)
- POLE3 (DNA polymerase epsilon 3, accessory subunit)
- BSPRY (B-box and SPRY domain containing)
- CTNND1 (catenin delta 1)
- PGAM4 (phosphoglycerate mutase family member 4)
- KRT14 (keratin 14)
- COG5 (component of oligomeric golgi complex 5)
- ALAD (aminolevulinate dehydratase)
- FXYD2 (FXYD domain containing ion transport regulator 2)
- PUF60 (poly(U) binding splicing factor 60)
- HDHD3 (haloacid dehalogenase like hydrolase domain containing 3)
- PSMC2 (proteasome 26S subunit, ATPase 2)
- TMEM164 (transmembrane protein 164)
- ATP6V0A4 (ATPase H+ transporting V0 subunit a4)
- NDUFV1 (NADH:ubiquinone oxidoreductase core subunit V1)
- ARPC1A (actin related protein 2/3 complex subunit 1A)
- PSMB7 (proteasome 20S subunit beta 7)
- PAMR1 (peptidase domain containing associated with muscle regeneration 1)
- TEX10 (testis expressed 10)
- BET1 (Bet1 golgi vesicular membrane trafficking protein)
- COL21A1 (collagen type XXI alpha 1 chain)
- DTD1 (D-aminoacyl-tRNA deacylase 1)
- CREG1 (cellular repressor of E1A stimulated genes 1)
- POLR2I (RNA polymerase II subunit I)
